Gene set: CPC009 HA1E 6H-wortmannin-10.0
Species: Homo sapiens
Database: Enrichr library LINCS L1000 Chem Pert
Set type: genes differentially expressed after treatment with a drug or compound
Resource: https://clue.io/

Up-regulated or higher (68):
AAK1, ACSF2, ADAM11, ADCY1, ADCYAP1, AGK, AGL, AK2, AP2S1, APEH, APOBR, ASMT, ATN1, ATXN2L, BIRC2, CACNB1, CAPN1, CAPN10, CAPN6, CASC3, CASQ1, CCDC15, CD4, CFAP68, CFH,
CHD5, CHRM3, CLN5, CRBN, CSF3R, CUL4B, CYP3A43, DCAF6, DCTN5, DDR2, DHRS12, DNAH3, DNAH6, DNAJB4, DNTTIP2, EIF2B3, EIF4B, EPHA3, ESR1, ETV2, FUBP1, GFI1, HAUS5, HK1, KCNK10,
MISP, MOG, MPC2, MTCL1, NTRK2, P2RY13, PKP3, PPARG, PRCP, PSMD9, PTK2B, PWP1, SPAG7, STK38, TP53BP1, UBE2C, VWA7, WSB1

Down-regulated or lower (59):
CSGALNACT2, GATA3, DNPH1, GNPDA1, COL4A3, ANKLE2, GOSR2, COX7C, HLA-DMA, NPC1, ARIH2, KLHL21, ELF5, ZNF586, HSPH1, EED, CRYZL1, PKLR, CENPC, CD48, APBB2, CCND3, FANCI, PTPRJ, MPP3,
AGGF1, NOS2, LINC01565, CHD7, GRM2, RAI14, ATP8B2, CFLAR, MAGI1, BSPRY, BDH2, BRD4, BPI, DRAM1, REEP4, MELK, CD5, GABRE, DSG2, CPA2, BATF, EML3, ITGB4, ANKHD1, CSF2RA,
EPS8L2, FAM149B1, IGHM, ASS1, NREP, CHST3, BMP3, CCNF, CNIH1
